Organism: Homo sapiens
Source: Enrichr library LINCS L1000 Chem Pert
Set type: genes differentially expressed after treatment with a drug or compound
Resource: https://clue.io/

Up-regulated or higher (53):
ABHD4, ADIRF, ALDH3A1, AUTS2, BCL6, BLNK, CBLB, CEACAM6, CES1, CP, CSTA, CTSO, CXCL13, CXCL9, CYP4B1, DPT, EPHX1, FAM13A, FBLN1, FOLR1, GJA1, GSN, HLA-DQA1, HMGN3, HMOX1,
HSPB8, KRT13, KRT4, MAOA, MID1, MME, MT1X, MYCBP2, NEFH, NR2F6, PIR, PTGDS, PTPRC, RAB31, RBM47, SELENOP, SERPINB1, SERPINB3, SERPINB4, SERPINB9, SERPINF1, SPARCL1, SULT1A1, TCF4, TMT1A,
TSC22D3, WDTC1, YPEL5

Down-regulated or lower (19):
THBS1 MAFF FSD1 INHBA HOXB6 IGF1R VNN1 ITGB5 EIF5A PRSS2 HOXB7 SFRP1 FOSL1 HSP90AB1 OAT IER3 SERPINE2 CCN1 TM4SF1

Set: LJP005 BT20 24H-PD-0325901-1.11
